DM-161
Homo sapiens, Enrichr library LINCS L1000 Chem Pert Consensus Sigs

Set type: genes differentially expressed after treatment with a drug or compound
Resource: https://maayanlab.cloud/sigcom-lincs/#/Download

Up-regulated or higher (248):
KPNA2, PPP3CA, SERPINF1, SNX7, TRAPPC2L, HEY1, DHRS2, CCDC86, BACH2, CHRDL1, CYC1, CX3CR1, POLR3K, ABAT, SEPHS1, TRAPPC4, COTL1, ESRP2, DEPTOR, THBS4, MGP, PEG10, CGA, EPS8, YEATS4,
LITAF, GAS2, ATP2A3, CYCS, CSRP2, SPINK1, CUTC, ZNF207, AKR7A2, RAB4A, CDS1, TEX30, PKIA, RPA3, GSE1, MSMB, PLS1, TYMS, S100P, COX4I1, NUSAP1, TXNDC9, INAVA, TFPI, ECI1,
LYZ, WWTR1, ASCL1, CHIC2, ALOX5AP, CYP24A1, CDKN1B, PRG2, GINS2, PWP1, IKZF1, NFATC3, CXCL13, TFF3, TYRP1, ACTG2, CST4, TBC1D12, PDLIM3, MPO, INSM1, DCAF16, DBI, RBBP8, ACTA2,
JAM3, TESC, GGA2, ZBTB10, BUB3, ARL3, PTTG1, PKP4, PDGFC, RCBTB2, REXO5, CCN2, TXNL1, HOMER2, ARL5A, CDV3, IL1RAP, TACSTD2, PGAM1, PLK1, RRP12, TSPAN12, SCGB2A2, PELI1, RFC5,
CPT1A, GREB1, PSCA, EMP2, RAD51C, BPHL, AGR2, STK39, TTC27, FRZB, PBX3, PIK3C2B, CDC20, PEBP1, HOMER1, RASL11B, GPM6B, TLE2, SORL1, PTP4A2, EEF1A2, KLHL23, AGO2, NEBL, PVALB,
TOR1A, ENOPH1, FEN1, TMT1A, RAB11FIP1, TRPS1, RBM3, CTSH, NR2F2, FOXC1, ATP5F1C, SCNN1A, FBP1, IMPACT, PAH, LIPT1, HMGB3, TUBB2B, CHD7, ANK2, TENT5A, PTEN, CFAP20, ITGB1BP1, ATP11B,
GATM, CCNI, MAPRE1, CST1, TARP, TBC1D1, NKG7, JADE3, PLLP, STUB1, PALLD, ZNF586, CAV2, CORO1A, EIF4E, MATN2, FILIP1L, FBXO5, RRM2, SNRNP25, SUB1, GNAL, PAGE4, ETS1, MCM2,
GALNT6, RRS1, PCOLCE2, NEFH, CRIP1, FZD10, DKK1, GPC3, TEX10, EEF1D, UCP2, CDH1, TFF1, TES, TRIM29, FBXO11, SFRP1, SLC5A6, PTPRN2, VPS28, PLN, UBQLN2, LPL, PPARG, HSPA8,
SELE, SCG3, MMP16, ETNK1, PITPNC1, RGS19, TUBG1, CHGB, MARCKS, VAMP8, CCNE2, ROBO1, NID1, ARL4A, G0S2, KCNJ16, CCNF, CAMP, MS4A3, IDI1, VAPA, RNF128, ZNF329, RB1, BEX1,
FERMT1, NUDT4, POLG2, CMC2, SCGN, HOXA7, EPCAM, CCNC, LTF, G3BP2, MEOX1, CBFB, CD8A, SPARCL1, SYT1, TBC1D30, COCH, KRT23, CST7, HNRNPD, PNMA1, BMPR1A, SOBP

Down-regulated or lower (244):
SLC38A1 SLCO1B3 DAAM2 PMEPA1 LRRC41 UGT2B15 IL6R NSFL1C G3BP1 KLHL21 GLUL SCPEP1 LUC7L3 IFI44L C2 ANG DAPK1 SOD1 CYFIP2 S100A9 PFKM EML3 CST3 ENG NT5E
TST SLC3A2 TLE4 MYO1B ADAMTS1 ETS2 MS4A4A VAMP3 IFITM1 TKT HPSE PEA15 IL32 ZNF266 EMP1 SYBU HSPA6 CTH TPST2 SORBS2 TSPAN14 PKM DNM1L ITGA5 LSM5
CTSZ ADAMDEC1 DNAJB1 SH3BGRL3 FAM171A1 PCK1 TRIB3 ANKRD10 MX1 VSIG4 NRGN MT1M RETSAT IGFBP2 TENM4 TRIM22 SFTPD FLNA POLD2 PIR OPTN IFI27 LDOC1 CTNNB1 AHCYL1
GABRE FOSL2 SOX17 MCOLN1 IFI44 SLC16A1 DSG3 CFB CCL8 CYBB SERPINB2 ATF3 SERPING1 LEF1 CHST15 KCNJ2 CHI3L1 KRT6A CLTC PFKL SLC75A1 PDLIM4 EFEMP1 GSAP SELENBP1
KANK1 CYP1A2 DDR2 WSB1 EDEM1 CD99 CHAC1 XAF1 MMP14 TNFSF10 CD163 CDK5RAP3 PRKAR2B LOX ACKR3 SPON1 PLD3 ASS1 CLCA4 DDX60 APOL3 NUPR1 SGK1 SST PLTP
NUDT11 FAM131A BLVRB PDE4DIP DDIT4 CD34 MN1 REG1A DEPP1 ZEB2 ECM1 SLC7A5 IFI6 NFIL3 XPOT ANPEP EIF1AY SLC7A11 MT1G TGFBI CDH17 ADM AIM2 CYBRD1 HSPB7
CDKN1A SLC1A2 MT2A GDF15 MT1X RRBP1 CALCOCO2 ETHE1 HMOX1 KLF4 CD14 KIF1B ALDH6A1 CXCL10 EFNB2 NPY HSPA1A REG3A TLR4 BST2 NEO1 CCN3 DMXL2 PSAT1 GSTP1
CFTR TSPO F3 CLCA1 LRP1 ETFB MTERF3 TMEM47 PRDX6 FMO5 RIPOR2 CXADR RNASE1 AKR1B1 AK4 ACTB IFITM3 CCNL2 CCL20 ENO2 SRC SCML1 CPB1 EGFL6 ACSL5
PI3 TNFSF4 GIMAP4 ATP13A2 PTP4A1 MECOM MAMLD1 MT1E QDPR KDM5D TSC22D1 DDX3Y ATP1A1 PLAT RHOC NSG1 SIRPA PLA2G2A GPX1 PCSK5 REG1B MALL ELP1 AP1S2 OLFM4
DMBT1 HLA-B GSTA4 KRT14 GBP1 EMX2 GBP2 FUCA1 MGAT4B CCNB1IP1 HSPB1 AQP9 RPS4Y1 VNN1 MME STMN2 CA2 ASNS CDO1
